Organism: Homo sapiens
Source: Harmonizome dataset CMAP Signatures of Differentially Expressed Genes for Small Molecules
Set type: small molecule perturbation
Association: gene-small molecule associations by differential expression of gene following small molecule perturbation
Measurement: gene expression by microarray

Increased expression (100):
RAPGEF1 MYO3A S100A5 PTMS BTN3A1 SNPH RIMS2 THTPA IZUMO4 CENPO CCDC57 CACNA1G GAD2 MAST2 PLCG1 LPIN1 DTNA FHL1 HAAO CREM MCM3AP SRRM2 PLA2G3 SLC24A1 RBPMS
CHRNB2 TAS2R4 TNFRSF11B ZFTRAF1 IGHG1 STAG3L4 DAPK2 CDO1 GSPT1 CNTNAP2 TUBA4B NEBL HMOX2 HOXA10 TIAL1 CLGN PTCRA TRPS1 MAP6D1 SLC48A1 DSC3 IGL CD300C DNAJB4 OMG
RND1 PRRG2 SIGLEC7 IL10 PLCE1 SALL1 ATXN2L EPHB3 KMT2A ISG20 PKP3 LDLR TBC1D1 KCNJ15 MYO9B HGD OAZ3 GLRX3 PCNX2 KRT18 HRH1 MLLT10 H4C4 MTUS1 NR2F2
ATN1 OR1D2 MUC6 TNFSF14 RECQL5 DGKG ICOSLG EVI5 DPY19L1P1 FGF4 MIR9-1HG ZNF768 TNFRSF10D BCAS3 FBXW10B RFPL3S HSPA2 TMEM63A ZNF34 SMC1A INKA2 PART1 DCAF4 OPRPN TUBB2A

Decreased expression (97):
THRAP3 C5AR1 HAMP H2AC14 BTF3P12 APOC4 APEX2 LIME1 DZANK1 IFT140 NOCT KLK5 TNS2 CCL27 TMEM212 MAFB ALDH2 NXF2 DDX6 CTNNBIP1 ERCC6 PPP1R3C DNMT3B SLC16A6 CLEC2D
PLCB3 HRH2 SIPA1 ZNF10 GRB7 H3C8 NAG18 HP ZC2HC1A IFNA14 H2BC9 MTMR12 TM7SF2 LILRB4 H2AC8 POTEKP CCDC92 ZNF552 RBFOX1 H2BC15 GPR3 KDM8 CYP39A1 GIT1 KLF1
CCRL2 KHDRBS2 MXD3 OVGP1 TAF13 TSC22D4 CDKL1 FRMPD1 NLGN1 FOSB HIVEP3 KLHL36 ADGB MTSS2 LY6D PKD2L2 PKD1L1-AS1 FAM120C TAS2R10 MAP3K8 HPSE DSPP H1-4 IL2 CBLIF
TAGLN TNFRSF8 H2AC17 GIPC1 ADAM2 ERMAP LONRF3 SLC22A14 CD79B ELOA2 CGA SYTL2 KRT81 ARMCX4 H3C2 SCGB1A1 TMOD3 TAB1 ADAMTS5 UPK3A PRDM12 TPM3

Set: valproic acid-2682
